CPC010 HCC515 6H-dactinomycin-10.0
Homo sapiens, Enrichr library LINCS L1000 Chem Pert

Set type: genes differentially expressed after treatment with a drug or compound
Resource: https://clue.io/

Up-regulated or higher (58):
ZNF821, PRY, RETSAT, KRT13, ITGA7, PRR16, XK, HSPA1L, NRXN2, ADCY9, CYP1A2, CHRNA2, KHDRBS3, PPIA, CDKL3, RANBP9, ANXA7, IGFALS, INF2, KIF22, PTPRC, TGM2, TM4SF1, ANAPC5, PTGDR,
ALDH3B1, KERA, DICER1, IDH3A, P2RY2, BBIP1, IGF2R, DNAJC6, HUS1, RAB27A, IL6ST, NR4A3, KAZN, CLCNKB, ZNF10, KRT31, PPFIBP2, PPP1R7, ANKRD12, SEC63, TMPRSS3, ING1, CD81, CDC14A, MPP3,
KAT7, EP300, XIST, CBLB, GFOD1, CALCRL, GNA11, NOX4

Down-regulated or lower (115):
- ABCA5 (ATP binding cassette subfamily A member 5)
- ABCA6 (ATP binding cassette subfamily A member 6)
- ABCD2 (ATP binding cassette subfamily D member 2)
- ABLIM1 (actin binding LIM protein 1)
- ADAM11 (ADAM metallopeptidase domain 11)
- ADH5 (alcohol dehydrogenase 5 (class III), chi polypeptide)
- AIPL1 (AIP like 1 HSP90 co-chaperone)
- AKR1C1 (aldo-keto reductase family 1 member C1)
- ALX3 (ALX homeobox 3)
- AMDHD2 (amidohydrolase domain containing 2)
- ANGPTL2 (angiopoietin like 2)
- ANKRD10 (ankyrin repeat domain 10)
- ANXA5 (annexin A5)
- AP1M2 (adaptor related protein complex 1 subunit mu 2)
- AQP1 (aquaporin 1 (Colton blood group))
- ARHGAP25 (Rho GTPase activating protein 25)
- ARID3B (AT-rich interaction domain 3B)
- ARID4B (AT-rich interaction domain 4B)
- ARID5B (AT-rich interaction domain 5B)
- ARPC2 (actin related protein 2/3 complex subunit 2)
- ASMT (acetylserotonin O-methyltransferase)
- ATP2B4 (ATPase plasma membrane Ca2+ transporting 4)
- ATP2C1 (ATPase secretory pathway Ca2+ transporting 1)
- ATXN7L1 (ataxin 7 like 1)
- AUH (AU RNA binding methylglutaconyl-CoA hydratase)
- AUP1 (AUP1 lipid droplet regulating VLDL assembly factor)
- AURKA (aurora kinase A)
- BBIP1 (BBSome interacting protein 1)
- BHLHE40 (basic helix-loop-helix family member e40)
- BNIP3L (BCL2 interacting protein 3 like)
- BTG3 (BTG anti-proliferation factor 3)
- C6orf62 (chromosome 6 open reading frame 62)
- CACNA1I (calcium voltage-gated channel subunit alpha1 I)
- CALU (calumenin)
- CARMIL1 (capping protein regulator and myosin 1 linker 1)
- CASP3 (caspase 3)
- CASP6 (caspase 6)
- CBR3 (carbonyl reductase 3)
- CCL5 (C-C motif chemokine ligand 5)
- CCN2 (cellular communication network factor 2)
- CD59 (CD59 molecule (CD59 blood group))
- CFLAR (CASP8 and FADD like apoptosis regulator)
- CHTOP (chromatin target of PRMT1)
- CLDN7 (claudin 7)
- COPS7A (COP9 signalosome subunit 7A)
- CRHR1 (corticotropin releasing hormone receptor 1)
- CRIM1 (cysteine rich transmembrane BMP regulator 1)
- CSTF1 (cleavage stimulation factor subunit 1)
- CTRL (chymotrypsin like)
- CYP3A43 (cytochrome P450 family 3 subfamily A member 43)
- DAP (death associated protein)
- DCXR (dicarbonyl and L-xylulose reductase)
- DENR (density regulated re-initiation and release factor)
- DEPDC5 (DEP domain containing 5, GATOR1 subcomplex subunit)
- DNAI2 (dynein axonemal intermediate chain 2)
- DNAJA3 (DnaJ heat shock protein family (Hsp40) member A3)
- DNAJC4 (DnaJ heat shock protein family (Hsp40) member C4)
- DPYSL3 (dihydropyrimidinase like 3)
- EDA (ectodysplasin A)
- EDNRB (endothelin receptor type B)
- EED (embryonic ectoderm development)
- EGFR (epidermal growth factor receptor)
- EHMT1 (euchromatic histone lysine methyltransferase 1)
- ELAC1 (elaC ribonuclease Z 1)
- EXOC3 (exocyst complex component 3)
- FAIM (Fas apoptotic inhibitory molecule)
- FAM13A (family with sequence similarity 13 member A)
- FAM149B1 (family with sequence similarity 149 member B1)
- FDFT1 (farnesyl-diphosphate farnesyltransferase 1)
- FLOT1 (flotillin 1)
- GABRB2 (gamma-aminobutyric acid type A receptor subunit beta2)
- GALNS (galactosamine (N-acetyl)-6-sulfatase)
- GALNT1 (polypeptide N-acetylgalactosaminyltransferase 1)
- GJB1 (gap junction protein beta 1)
- GLUL (glutamate-ammonia ligase)
- HAND2 (heart and neural crest derivatives expressed 2)
- HBS1L (HBS1 like translational GTPase)
- HCFC2 (host cell factor C2)
- HDGFL3 (HDGF like 3)
- HEG1 (heart development protein with EGF like domains 1)
- HGD (homogentisate 1,2-dioxygenase)
- HROB (homologous recombination factor with OB-fold)
- ICAM1 (intercellular adhesion molecule 1)
- IPO9 (importin 9)
- JADE2 (jade family PHD finger 2)
- JMJD6 (jumonji domain containing 6, arginine demethylase and lysine hydroxylase)
- KAT6A (lysine acetyltransferase 6A)
- KHDC4 (KH domain containing 4, pre-mRNA splicing factor)
- KIF14 (kinesin family member 14)
- KLHL21 (kelch like family member 21)
- MAP2K5 (mitogen-activated protein kinase kinase 5)
- MNAT1 (MNAT1 component of CDK activating kinase)
- MTERF3 (mitochondrial transcription termination factor 3)
- NNT (nicotinamide nucleotide transhydrogenase)
- NOP16 (NOP16 nucleolar protein)
- OXA1L (OXA1L mitochondrial inner membrane insertase)
- PCM1 (pericentriolar material 1)
- PHKB (phosphorylase kinase regulatory subunit beta)
- PLEKHH3 (pleckstrin homology, MyTH4 and FERM domain containing H3)
- RAB3GAP1 (RAB3 GTPase activating protein catalytic subunit 1)
- RPIA (ribose 5-phosphate isomerase A)
- SGCB (sarcoglycan beta)
- SH3BP5 (SH3 domain binding protein 5)
- SMNDC1 (survival motor neuron domain containing 1)
- STAT5B (signal transducer and activator of transcription 5B)
- TIMP2 (TIMP metallopeptidase inhibitor 2)
- TRMT5 (tRNA methyltransferase 5)
- YJU2 (YJU2 splicing factor homolog)
- ZNF586 (zinc finger protein 586)
- ZNF783 (zinc finger protein 783)
- ZNF79 (zinc finger protein 79)
- ZNHIT1 (zinc finger HIT-type containing 1)
- ZNHIT2 (zinc finger HIT-type containing 2)
- ZNHIT6 (zinc finger HIT-type containing 6)
- ZRSR2 (zinc finger CCCH-type, RNA binding motif and serine/arginine rich 2)
